# CRCGN016_MCF10A.TP53.M_24H:F03

Organism: Homo sapiens
Source: Harmonizome dataset Carcinogenome Chemical Perturbation Carcinogenicity Signatures
Set type: small molecule perturbation
Association: gene-small molecule perturbation associations by differential expression of gene following small molecule perturbation
Measurement: gene expression by L1000 assay

hc blue no. 2 11.22 um perturbation at 24 h in MCF10A.TP53.M (Carcinogenome)

Increased expression (5):
CHEK1, ZMIZ1, APBB2, WFS1, MCUR1

Decreased expression (9):
CCNB1, PCCB, NPDC1, NRIP1, SNCA, ACOT9, PLK1, KRT14, TSPAN3
